# CPC006 HA1E 24H-arp 101-10.0

Organism: Homo sapiens
Source: Enrichr library LINCS L1000 Chem Pert
Set type: genes differentially expressed after treatment with a drug or compound
Resource: https://clue.io/

Up-regulated or higher (152):
AASS, ABCA4, ACTL7A, ADAM23, ADCY2, ADCYAP1, ALDH3A2, ALDOB, ALG12, ALPG, AMZ2, APOB, APOE, ARF6, ASMTL, ASRGL1, ATF7IP2, BAX, BDH2, BHLHE40, BNC2, BTN3A2, C2CD5, C2orf72, C5,
CA4, CACNA1D, CACNA1G, CACNA1H, CACTIN, CBLL1, CCDC106, CCDC144A, CCDC69, CCL25, CCR9, CCT6A, CDH3, CDHR1, CEP164, CEP76, CEP83, CEP97, CFH, CGGBP1, CHD1L, CHIT1, CLCNKB, CLN3, COL1A1,
CPD, CRELD2, CRKL, CRY2, CT62, CTF1, DACT1, DDX4, DICER1, DMWD, DPM2, DPY19L1, DRD2, DTL, DYNC2LI1, EDA, EDNRB, EFNB2, ELAVL1, EMX1, EP300, ERGIC3, ERLIN1, FBXO24, FBXO9,
FRS2, FSCN1, FUS, FXN, GABRA3, GADD45B, GAPDH, GHR, GLRA3, GLUL, GNAQ, GOLGA2, GOLGB1, GPER1, GREM2, GTPBP1, GUF1, GYS1, H1-10, H2AC11, H3C8, HDAC6, HDC, HDGFL3, HGD,
HLA-C, HSD17B11, HSP90B1, HSPH1, HTR3A, HTRA2, IFT122, IGHM, ITGA4, JUN, KDM4B, KIF5C, LOC145678, MAPRE3, MBNL2, MELK, MPC2, NFATC3, NR0B1, NR0B2, NR1H2, NTRK2, NUP214, PAX4, PAX8,
PGAM1, PID1, PKP3, PLCE1, PLPBP, PLS1, PMAIP1, PPP1R17, PSMB1, PTK2B, RBM15B, RHO, RHOV, RTCB, SMC1A, SNCA, SPATA6, STIMATE, SYNGR3, TANK, TBC1D1, TRAP1, TRIM13, UBE2C, VWA7,
WASHC3, XPNPEP2

Down-regulated or lower (143):
ABCE1, ACSBG1, ACTL8, ACTR5, ADAM17, ADAMTS2, ADCK2, ADCY1, AGPAT4, AGTR2, AHCYL2, AKT1, AKTIP, ALDH18A1, ALDOA, APMAP, ARID5B, ATF7IP, ATP2C1, ATP5PB, ATP6V1D, ATXN2L, BCLAF1, BMP1, BTD,
C11orf71, C14orf93, C22orf31, CAPN2, CAPRIN2, CAPZA1, CCDC59, CCDC88A, CCL18, CCNP, CD7, CDC14B, CDC42, CDH6, CEP135, CEP85, CETN2, CFLAR, CHRNA4, CILP, CLEC1B, CMA1, CMKLR1, CNIH1, CNOT3,
CNOT8, COPE, CPSF7, CSNK1G1, CTBS, CTDP1, CTDSP1, CUL9, CXXC1, DHRS9, DICER1, DKK3, DNASE1L1, DNPH1, DPP6, DPT, DPY19L2P2, EGFL6, ELAVL4, ELOC, ENPP1, EPB41L2, ERBIN, ESRRA, EXT2,
FLAD1, FLJ11292, FNDC4, FRZB, GART, GCNT3, GFRA2, GGA1, GM2A, GORASP2, GPR63, GPRC5B, HFE, HLA-DRA, HROB, IDH3B, IDH3G, IER3IP1, IKBKE, KCTD5, KIAA0509, KRT14, L1CAM, LAMB4, LHCGR,
LPGAT1, LYRM1, MAPKAPK2, MCUR1, ME2, MFNG, NFATC4, NOLC1, NOS2, NPEPL1, NRG1, NRXN2, NUP133, OXCT1, P2RY2, PDE4DIP, PGRMC1, PIGB, PKLR, POP4, PRCP, PSMD9, PTK2, PXN, REEP4,
REX1BD, RPA1, RPL27, RREB1, SEC61A2, SLC39A4, SNTB2, SPAG7, SPDL1, SPP1, STAT5B, TMED10, TMEM230, TSKU, TSPAN3, WNT7A, XBP1, YRDC
